# Prednisone-68 mg/kg in CMC-Rat-Heart-3d

Organism: Rattus norvegicus
Source: Enrichr library DrugMatrix
Set type: genes differentially expressed in rat or human cells and tissues after a compound
Resource: https://ntp.niehs.nih.gov/drugmatrix/

Up-regulated or higher (332):
Mybpc3, Alas1, Tacr1, Ckm, Rpl6, Fh, Mcrip2, Rrad, Irf7, Copz2, Vps25, Usp2, Rbis, Zfp36, Kars1, Map1a, Rps15, Sod1, Myh9, Pecr, Srgn, Nlgn2, Psmd11, Bhlhe41, Rpl10,
Anxa1, Armc10, Ctsd, Got2, Rexo4, Jun, Acsl1, Mif, Uqcc1, Crat, Samm50, Atp5mc3, Ibsp, Atp5mc2, Etfb, Akr1b1, Dhrs7c, Raly, Rpl35a, Bri3, Pts, Src, Faap24, Fhl1, Mapk8ip1,
Calm2, Cyb5b, Sdhb, Ppif, Rps3a, Bhlhe40, Slain2, Dgat1, Lmcd1, Tpm1, Ube2v2, C19h1orf198, Mmp14, Apoo, Rgs2, Chpt1, Ivns1abp, Glod5, Urod, Rps10, Btg2, Rpsa, Tle5, Coq3, Dio1,
Lrp1, Srrm2, Smad5, Ptcd3, Penk, Bag3, Adamts1, Timm10, Fmc1, Eci3, Ptgds, Wsb2, Mlycd, Pdk2, Prkar1a, Ndrg4, Flna, Acads, Acta1, Ptp4a3, Bola3, Zfp36l2, Ndufb10, Per1, Trak2,
Tuba1b, Uqcrh, Plec, Herpud1, Arl6ip5, Sdhd, Gmpr, Atp5po, Slc4a1ap, Ccl2, Hspb6, Psmc2, Psmb7, Ifrd1, Cfl1, Eif4e2, Swi5, Hipk2, Mcee, Idh3g, Inhbe, Cdip1, Cs, Araf, Slc35f5,
Cisd3, Fos, Pdia3, Hrg, Isyna1, Slc25a20, Tfam, Ifngr1, Cox6a2, Kdelr2, Psmd3, HIAT1, Tnnt2, Pdlim3, Gbe1, Aqp7, Tnks2, Rack1, Pln, Egln3, Commd9, Cltc, Gstp1, Phlda3, Ak3,
Tob2, Schip1, Cox7b, Git1, Ndufs6, Tcea3, Oxa1l, Vdac2, Camk2n1, Ndufa10l1, Cav3, Ntmt1, Slc48a1, Tmem82, Scn1b, Hk1, Camk1, Dennd2b, Adprhl1, Eef1b2, Dot1l, Unc119, Prdx2, Anxa5, Qki,
Slc12a7, Acadm, Sert1, Selenow, Exosc4, Ldha, Atp5f1a, Prdx1, Mrpl42, Hcfc1r1, Acadl, Ndufs7, Xirp1, Slc2a4, Adora3, Ran, Popdc2, Enc1, Dsp, Cxcl1, Plin3, Lum, Isoc2b, Fitm1, Etnk1,
Ldhb, Rps7-ps20, Plat, Hspb7, Lsp1, Mrpl18, Mrps23, Ppp2r1b, C1qc, Retsat, Ndufa3, Pcbp4, Slc4a3, Irf2bpl, Rpl32, Chkb, Ndufb7, Wars1, Acot13, Slc25a3, Ier2, Atp5mf, Mpst, Micos10, Strn4,
Ephx2, Btbd2, Tfrc, Naxe, C1qa, Lamb2, Rab3a, Npc2, Kdelr1, Akt1, Hddc3, Lrpprc, Kmt5c, Pfdn1, Ghdc, Alkbh3, Apoe, Clic5, Tln1, Pcca, S100a4, Hdac5, Ppfibp1, Hspa4, Casq2,
Rps17, Trak1, Plpp7, Dlat, Ddx54, Cpt1b, Chst10, Atf3, Cox5a, Mylk3, Klf4, LOC100125365, Cmbl, Pdk1, Depp1, Spop, Tpt1, Sik1, Phospho1, Plaat3, C1h11orf58, Eif4a1, Lgals1, Med1, Acox1,
Obscn, Slc16a1, Cryab, Rpl29, Fhl2, Egr1, Ndufv2, Acta2, Ccng1, Vegfb, Pdk4, Stx4, Pgm1, Hsd17b10, Ppp1cb, Acp6, Tmed2, Gfpt2, Arhgap21, Hspb8, Ap2m1, Ndufs2, Rbm10, RGD1561181, Phlda1,
Pfkm, P4hb, Klc1, Abra, Arf5, Csrp3, Mgp, Kctd9, Pnpla2, Cpt2, Pkp2, Bex3, Hadhb, Hand1, Tagln2, Sgta, Macrod1, Txnip, Fam76a, Jam2, Luc7l2, Myl3, Srsf5, Mdh2, Bsg,
Tmem65, Cd63, Ndufb11, Junb, Pabir1, Gclm, Chchd3

Down-regulated or lower (268):
Rab3ip, Mxd4, Nexn, Pmvk, Aoc3, Map4k2, Rps11, Lamb1, Efr3a, Rnpep, Cavin3, Fbln5, Kat2b, Camsap2, Atp5f1c, Smim7, Itgb1bp2, Bckdhb, RT1-Da, Rps19, Amfr, Agl, Eln, Ciao2b, Bfar,
Lamtor2, Dcxr, Zeb1, Hnrnpk, Hprt1, Arl2bp, Tsen34, Uqcrc2, Ndufa5, Hspa8, Aldh3a2, Anapc5, Shmt2, Cox8b, Mfn1, Dennd5a, Dars1, Banf1, Dync1i2, Serbp1, Tmpo, Cops9, Alad, Bmal1, Aldh6a1,
Ttc1, Dnaaf9, Col5a3, Sub1, Fundc1, Sf3b2, Slc25a4, Hspe1, Btbd1, Usp28, Ldhal1, Uba2, Cidea, Sumo3, Ccdc47, Ppp1r3c, C1qb, Rtl8a, Tmem80, Col2a1, Rnf10, Mpc1, Med24, Fabp4, Ctnnal1,
Cnot8, Cavin1, Ltbp4, Mrpl15, Napa, Pnp, Coa5, Tubb4b, C1qbp, Adam15, St3gal6, Tprg1l, Pcbp1, Spink8, Rraga, Gpx3, Clk3, Gja1, Selenop, Stmn1, Kiaa1191, Igfbp5, Obscn, Mapk6, Tpm2,
Ptpn11, Rhot1, Ankmy2, Mrpl43, Acaa2, Abhd18, Scp2, Fth1, Dst, LOC685548, Sorbs1, Cd36, C13h1orf115, Sh3bgr, Paqr6, Kcnk3, Ccdc141, Pacc1, Txn1, Lamp2, Psma6, Col6a3, Tmbim6, Nnt, Zfp384,
Cd74, Wbp1l, Hspa5, Hmgn1, Cd48, Clpx, Cycs, Cdc42, Wdr11, S100a16, Uso1, Degs1, Smap2, Gripap1, Psmb3, St3gal5, Card19, Glmp, Mrps7, Sparcl1, Rybp, Palm2akap2, Htra3, Ppp2ca, Pgap6,
Tsc22d1, Shank3, Cisd1, Me3, Ccni, Trex1, Maf1, Scn7a, Pdlim1, Apln, Rps20, Hrc, Calm3, Arl8b, Tmem14c, Doc2g, Col4a5, Actn2, Mrpl16, Psma4, Rpl23, Cox7a2l, Dync1li2, Cavin2, Ubl3,
Tmem147, Ddi2, Serf2, Cstb, Hp1bp3, Nrep, Nap1l4, Vim, Rps6, Pklr, LOC690109, Ubqln1, Gda, Lmod2, Mrpl28, Pnrc2, Cdv3l1, Hmgb1, Tpm4, Akr1a1, Nid2, Itga7, Cul3, Cdc50a, Gnb1,
Ube2b, Commd8, Myadm, Sec11a, Gpc1, Mrfap1, Rnf2, Rpl12, Prkd3, Xpo7, Ybx3, Klhl41, Tardbp, Dnajc9, Vamp4, Timm21, Ube2z, G0s2, Pyroxd2, Klc4, Dab2ip, Atp5mc1, Mfn2, Pole4, C7h8orf82,
Azi2, Pnrc1, Jtb, Pgk1, Tmem38a, Tcp1, Tjp1, Pan3, Dnaja2, Atp1b1, Cav1, Nfib, Hibadh, Ddc, Tnni3, Csde1, Ehd2, Ndufaf3, Rnasek, Ece1, Alas2, Zfp36l1, Bcas2, Sparc, Bzw2,
Pcolce, Prph, Ivd, Pkig, Sox18, Immt, Dcn, Rpl21, Anp32e, Tspan3, Tmcc2, Clu, Bnip3l, Btf3, Hbs1l, Ciapin1, Sod2, Laptm4b
